Screen: Cell-essential genes in LN-382
Species: Homo sapiens
Database: BioGRID ORCS
Description: To identify gene hits at an FDR < 0.05, ORCS estimated FDRs for the CERES Avana dataset using customized gold-standard positive and negative sets of genes. The custom positive set included genes essential in at least 90% of cell lines in both the CERES Avana dataset (PMID:29083409) and the 10 lines included in Bertomeu et al. (PMID:29038160). The custom negative set included genes essential in zero cell lines from one of the two datasets and in <=10% of the other dataset.
Cells: LN-382 (Glioblastoma Cell Line)
Setup: Timecourse, 21 Days
Phenotype: cell proliferation
Library: Avana (CRISPRn, knockout, Cas9)
Format: Pool, negative selection
Genes scored: 17670
Analysis: CERES
Hit criterion: Score.2 (FDR) < 0.05
Study: Meyers RM (2017), PMID 29083409

Hits (2023):
CCT3, SNRPD1, SMU1, PSMA6, EIF2S1, DYNLRB1, PSMA1, RAN, GINS2, CDC123, SARS1, YARS1, NUDT21, XAB2, PSMA3, CHEK1, PHF5A, POLR3A, PSMD7, RFC3, SNRNP200, MASTL, PSMD14, RPL37, CDK7,
PRPF19, ETF1, PSMB3, AIRIM, TRMT112, SNRPF, NELFB, RPS13, LYRM4, POLR2L, EEF2, WEE1, ATP6V1B2, UTP4, MAK16, PAFAH1B1, CCT4, POLR2E, VCP, RUVBL1, NEDD1, PPWD1, ANKLE2, RPL23, RPL12,
CHAF1B, COPB1, PSMA4, POLR1C, RPL18, RPS29, SS18L2, TUBB, FARSB, HNRNPK, UTP15, CDC16, KIF11, RPS6, SNRPB, ESPL1, DONSON, INTS9, ACTL6A, POLD3, PDRG1, LTO1, CIAO1, INTS11, RPS16,
ATP6V0C, HSPA9, MTBP, LSM2, RPS11, CDC45, WDR18, CLNS1A, NEDD8, RPS15A, PRPF38A, RRM2, POLR2B, DBR1, SOD1, PWP2, KPNB1, RPL14, RPL18A, TCP1, MED30, MMS22L, POLE2, PFDN2, NUP133,
ATP6V1F, AARS1, NCBP2, SF1, MIS18A, TRNT1, DPAGT1, PUF60, WDR43, SNU13, PSMA5, RRM1, CENPN, TBC1D3C, SNRPD2, SPC24, PSMA2, NARS1, RBM14, EIF3A, RPS20, RSL24D1, RFC2, GAPDH, PSMB4,
GINS1, RPL4, RPL11, POLR2I, ISCU, RACK1, RPS9, RPS17, SF3B3, KARS1, RPLP2, XPO1, VPS25, PDCD2, SEC13, SF3A1, PRPF8, TIMM10, POLR3B, PRELID1, PCNA, SF3A2, MTOR, RPL7, GGPS1,
DDX55, CDK1, SYS1, ALDOA, SNRPE, RCC1, UBE2N, RPL24, RABGGTB, SNAPC1, SRSF2, NIP7, TUBG1, NOP58, PRC1, ALG11, SAE1, SPOUT1, BUB3, HARS1, RPP21, PRMT1, CARS1, CDC23, PSMB5,
COPB2, NUP43, WDR55, FAU, CNOT3, ECD, ANAPC11, NAA50, TXNL4A, ECT2, DDX49, POLR1A, WDR82, SDE2, CAPZB, RAE1, GTPBP4, TARS1, PELP1, YJU2, ATP6V1A, HNRNPH1, GPN1, LUC7L3, DDX54,
PCBP2, AURKB, COPA, SNRPA1, SF3B4, SSU72, CHMP2A, MYC, WDR5, ARL2, POLE, RPL27, TXN, RPS3, EIF2B3, TOP2A, CDK9, CSE1L, KIF18A, RNGTT, NOC4L, EXOSC8, WDR77, RSL1D1, CDIPT,
ELP6, RABGGTA, DNAJC17, RPL8, NUF2, NOL10, TINF2, DUT, NSF, EIF3CL, RPL3, TIMELESS, HAUS5, POP5, LSM7, ELOB, GUK1, ORC6, RRP12, CDCA8, OSGEP, LRR1, TSR1, TONSL, U2AF1,
WDR1, BRF2, WBP11, EIF5, ATP2A2, HAUS1, MTREX, POLR1B, BIRC5, FBL, PPP4C, RPL9, ABCE1, UBL5, NUP93, CPSF1, EIF4A3, RPL10A, POLR2J, MSTO1, UBTF, ZMAT2, NUTF2, SRSF3, SEH1L,
MCM5, WDR12, TANGO6, IARS1, POLR2A, XRCC6, PRPF31, MED11, DHX37, PPP2R1A, EIF4A1, FEN1, RUVBL2, PSMD4, DYNC1I2, LSM8, DDB1, PRPF6, ANAPC4, LONP1, PPP1R12A, CDC20, PMPCA, BANF1, RNPC3,
IMP4, ATP6V1G1, UBR4, PSMC3, ATP6V0B, SBDS, CKAP5, RPL19, CENPW, METTL16, CENPK, RBM22, CTCF, TAF1C, SNAPC5, DHX15, GPN2, NACA, DNM2, RPS23, NDC80, DDX10, NFS1, CWC22, POLR3H,
RPS14, USP5, POLR2D, PRIM1, PYROXD1, RPL17, RPL5, DTL, RPLP0, CHD4, SMC2, DPH3, DHDDS, CHMP3, ELP5, RPA1, LSM6, EFTUD2, CDC5L, ACTR6, ISY1, TTC27, CLP1, HSPE1, CIAO3,
NUP85, DCTN5, GTF2B, NOL6, MED8, KRR1, GINS4, TAMM41, BUB1B, METTL14, NCAPG, CLTC, RFC5, INTS3, PDCD11, SNRNP25, RTCB, TRIAP1, PSMG4, U2AF2, RPS19, RPL32, RPS25, RPS24, RPS27A,
SEC61A1, GSPT1, ZPR1, MCM2, PSMD13, RPS8, GEMIN6, SRP54, CCT2, URB1, TUBGCP2, EIF3I, POLD1, EIF3G, RPL31, ALG2, TRAPPC3, SFPQ, CDC42, CHAF1A, FCF1, FOXD4, RPTOR, TUT1, DYNC1H1,
BUD31, SLU7, AK6, NDOR1, SNW1, MRTO4, HSPA5, GEMIN5, ELP3, SRBD1, NCBP1, UBE2I, COPG1, PSMD6, WNK1, RPP40, HDAC3, CDC27, MCM6, SUPT6H, OIP5, ALG1, ZCRB1, ERH, ARIH1,
SBNO1, TOP3A, SRSF7, TBCB, NAT10, ANAPC2, TBL3, DMAP1, PRMT5, MED22, DTYMK, SNRPC, NOL9, CNIH4, NIFK, ILF3, CIAO2B, SNAPC3, WDR74, HINFP, QARS1, SNRNP35, NRBP1, EIF1AD, TARDBP,
TBC1D3H, RAD21, CRNKL1, PHB1, KANSL3, CDT1, NMD3, PRELID3B, PSMB7, POLR2G, CPSF3, SF3B5, PCBP1, RPL27A, TUBGCP5, SRSF11, GINS3, DDX56, PLK1, EIF2B2, SUPV3L1, FERMT2, ELP2, BMS1, CHCHD4,
MCM4, RPL13, WDR3, SCAP, MMS19, INTS5, PCID2, POLR2C, INCENP, SSRP1, AFG3L2, SRSF1, SNRPG, IMP3, EPRS1, POLR3K, NOC3L, PAK1IP1, ARMC7, NOB1, RPA3, CHMP4B, MTPAP, RAD9A, NAA15,
DDX41, SRRM1, NHLRC2, USP36, PES1, WDHD1, PPAN, GTF2A2, UTP20, MARS1, IK, RPS15, PIK3C3, URM1, EXOSC5, YARS2, RBM25, PELO, RBM8A, BUD23, CFAP298, MIS18BP1, CCT8, EXOSC2, POLR1H,
PPA1, CHMP5, HAUS3, RPL7A, FNTB, PTPMT1, IARS2, LSM3, SART3, SMC3, ZMAT5, YEATS4, SMG6, EMC3, RPL35, VARS1, NRDE2, LETM1, CDC6, RBBP4, CPSF4, PHB2, SAP18, EIF2B1, TOMM22,
ZBTB11, SNAPC2, PPIL4, RCL1, DAD1, VMA22, NLE1, SPC25, POLR3F, CENATAC, PABPC1, RNMT, WARS1, CSNK2B, RACGAP1, PGS1, RAC1, INTS6, ZBTB35, MED17, GRB2, NOP56, MCM7, PSMA7, DHPS,
PSMB2, PAM16, SON, MED4, TOP1, NSA2, GRPEL1, MRPL21, TMA16, ALG14, RPA2, EIF3E, CRCP, RANGAP1, ZNHIT3, RPL26, TBCD, DHX8, GTF3C6, ANAPC1, PGD, URI1, FAM25G, DHX33, HEATR1,
TTK, MBTPS1, IPO13, RPL15, UBA2, RBM19, CDC7, NSMCE1, RPS18, HSPD1, FDXR, RBBP6, SMG1, DNAJC9, SNRPB2, XRN2, TRRAP, NOP2, CIAPIN1, MED6, BANP, DDX42, TAF5, WDR75, RPN1,
TTC4, NELFA, CHMP6, SNRNP27, RPS28, PRPF38B, SHQ1, CCT5, NAE1, ANKRD20A2P, EEF1A1, RPS12, WDR7, NOP9, PKM, NOP10, EIF3M, VHL, COPS5, RPAP1, PAXBP1, KAT8, SACM1L, GPN3, COPS3,
CTDP1, AFG2B, RPL23A, CHTF8, EIF5A, PSMD3, RMP64, RTF2, TLN1, AHCTF1, PKMYT1, SMC6, PGAM1, EXOSC6, RPL37A, UQCRH, SNF8, PABPN1, PMF1, SLC39A7, NAPA, AQP7, KIF23, BRIX1, UBA3,
ACTR2, NOP14, FARSA, THG1L, VIRMA, TAF6, TIMM9, THOC7, TRAPPC4, PFDN6, CSTF1, DOHH, MARS2, VRK1, POLR3C, RPF2, TTI1, ERCC2, HYOU1, MDN1, MED26, TRAPPC1, PPP1R8, HNRNPL, MIS12,
RRP1, RARS1, SOCS3, CHORDC1, RPS5, PSMD2, DDOST, EIF3F, TSEN54, SUPT16H, DDX47, MLST8, NOP16, EXOSC7, CPSF2, RPP14, CINP, TAF2, RPP30, H3C15, DNAAF10, BYSL, SMC5, HMGCS1, CDC37,
JAZF1, NHP2, MFN2, NUBP2, PPP2CA, MNAT1, INTS1, GTF2E1, RBMXL1, TERF2, HAUS4, AP2M1, SNAPC4, EAF1, CUL2, EIF3B, BRD4, RRN3, KTI12, NUS1, VPS28, DIS3, ZNF830, SGO1, GARS1,
PLK4, MED7, HSPE1-MOB4, ELP1, INTS8, THOC3, RPAIN, EXOSC10, NDUFAB1, SAP30BP, POLR1E, GTF2H4, COPS6, GNB1L, PREB, CNOT1, PSMC6, TXNL4B, HJURP, CCNH, ST20-MTHFS, ROMO1, HNRNPC, SPDL1, SRFBP1,
EIF3D, GMPPB, PRPF4, SF3B1, CENPA, DCTN6, STRAP, PTPN23, AURKA, TSPYL5, INTS4, NUP160, PMPCB, CMTR1, THAP1, CCT6A, CCNA2, UTP3, ILF2, GNL2, SYMPK, PSMB1, SLC7A6OS, UPF2, MED28,
LTV1, MED18, PPP6C, RPL38, TPX2, GJA3, ARCN1, HNRNPU, RBM39, TUBGCP4, CHERP, TUBGCP3, NELFCD, SF3B6, ACTR1A, AQR, RPS7, NVL, H2BC11, PWP1, MRPS21, SNRPD3, SPRTN, KDSR, METAP2,
COPZ1, EXOSC4, GTF3A, SNRNP70, SKIC8, DNAJC8, YBX1, DCTN2, LSM5, TICRR, PPP1R7, TAF1B, AASDHPPT, NPLOC4, ZNF207, POLR2K, PTPA, WDR70, PSMC5, PPIE, SCFD1, POLR2H, RFT1, INTS14, SNUPN,
TRAPPC11, TRAPPC5, RPL36, RAD51, MRPL33, GRWD1, DDX23, LSM4, SRP72, ATP1A1, SEC61G, MRPL43, ZNHIT2, RAD17, ATP5ME, ATR, CDC73, ANAPC15, NDC1, HIRA, RPS2, DDX20, ESF1, PSMD11, ACTR8,
HNRNPM, TAF7, DDX24, ADAT2, RPRD1B, RBBP5, MAD2L1, MYH9, AP2S1, UFM1, PSMC1, SKP1, DARS1, OR1J1, PSMD1, MAD2L2, OR5K2, NUP98, NUP214, SEPSECS, AFG2A, RRS1, COPS8, TRMT5, PNO1,
CTU2, TOPBP1, CCNK, MCM3, SRP14, SPDYE1, XPO5, TARS2, CDAN1, TP53RK, PSMB6, ZC3H8, CEBPZ, PLRG1, RNPS1, CTNNBL1, UTP23, USPL1, WDR73, DDX18, ATP6V1C1, SASS6, NUBP1, KDM8, SENP6,
SPCS2, EMC7, DHX9, SUPT5H, ACTR10, ELAC2, HSCB, TRAIP, TPT1, MFAP1, HAUS6, SFSWAP, NRF1, RPS3A, XRCC5, SMN2, KIN, RIOK1, SYF2, YKT6, DDX51, ETFB, PTCD3, SRSF10, SSB,
H2BC14, CHCHD1, EIF4E, BRF1, EP400, UTP25, UBE2M, POLA2, GPS1, ZNF559, NBEAL1, NBAS, DDX11, ATP6V1E1, COPS4, EBNA1BP2, TIMM44, EFL1, RMI1, RPLP1, TRAPPC8, CTDNEP1, CHGA, ARMC5, ATP5F1D,
PAF1, VPS45, TBCA, NXF1, NUP155, OTOP1, POTEG, LARS1, LARS2, PI4KA, RPE, POLR2F, METTL3, ESS2, EEF1G, STX18, ANKRD49, BRAT1, TFDP1, PRPF3, EIF6, HGS, NR2C2AP, VMP1, CTC1,
RGPD6, GALP, GPX4, CCDC174, EIF4G1, RPAP3, PNPT1, PPP1R2, UTP6, TOMM40, HSD17B12, DICER1, RPF1, MOCS3, ATP5F1E, SRP68, RPL17-C18orf32, DR1, EARS2, PPP1R10, PPRC1, HMGN2, EEFSEC, KRI1, ZNG1B,
ARF4, INTS12, MRPL57, ANAPC13, UFD1, PDPK1, MRPL10, NAA20, CEP131, KRABD5, NUP107, VMA12, CENPP, ATP5F1B, ENO1, TOMM20, MCM3AP, ZNHIT6, MRGBP, RRP7A, SMNDC1, MRPL4, NUDC, EIF2B4, UPF1,
GTF2H1, IPO7, GBF1, RPL6, MRPL39, BORA, CENPT, MRPS12, DOLK, GNL3, ERCC3, CENPH, BOP1, WTAP, PDAP1, TSG101, BRCA1, SF3A3, MRPL41, GEMIN4, NOL12, TPR, CDCA5, PPIL2, CWC27,
LSM11, TIMM13, SDC1, THOC1, MOG, STX5, NCAPH2, TPI1, RNASEH2C, GTF2H2C, UBAP1, POP4, ORC5, SKA3, CRKL, BNIP1, ARFRP1, RIOK2, URB2, ILK, SETD1A, CACTIN, ZC3H18, ZFP90, CCT7,
UBC, INTS2, TUBGCP6, OR2T3, CTR9, ZSCAN20, VPS13D, RTRAF, PTK2, EIF2B5, CDK11A, MRPL15, DNLZ, POT1, EMC1, SF3B2, SLC25A37, DSN1, DNAJA3, TEN1, CPSF6, KCMF1, PRPF40A, SLC7A8, NCAPD3,
COG3, UBE2C, CSTF3, SPATA31A6, XRCC3, LRPPRC, SLBP, TMEM258, GFER, ORC1, CRLS1, ZWINT, ACIN1, TSEN2, RAB6A, INTS7, HAMP, NOP53, TOE1, ZNF254, RPAP2, SPCS3, GTF2E2, LSG1, USP39,
ARPC4, PTBP1, CNN2, CENPC, EPN3, MPHOSPH10, ARGLU1, SARS2, GTF2F2, TELO2, RPS21, EXOSC9, MRPS11, ARRB1, DDX59, BUB1, DIMT1, IFITM3, TUBA1B, TBCC, RUMY2, ATP6V1H, DNAJC11, UBA5, PPARGC1B,
POP1, TAF1D, POLD2, ZNF492, DCTN3, MCMBP, TFB2M, TGS1, C1D, TEX10, INTS13, MRPL20, TAF8, POLR3E, METAP1, MAU2, RIC1, HAUS8, RAD51C, PNKP, GAK, H2BC13, RFC4, MED20, UTP18,
ATP5F1A, ANAPC5, RBBP8, RPP25L, SLC25A26, DAP3, MRPL23, SRCAP, UBA52, SLC35B1, TUBA1C, PDCD5, EWSR1, RPL30, RPP38, VARS2, RBM48, TMED7, ORC3, RTTN, ZNF236, COQ4, FXN, CCDC86, AGAP6,
MRPS25, MICOS10, TPRKB, FMC1-LUC7L2, UTP11, ANAPC10, THOC5, SNRNP48, MED9, H2AC12, PCF11, TRMT61A, YAE1, MAGOH, CYCS, H2AX, EEF2KMT, SMC4, COA7, MRPL38, MRPS16, H2BC4, NDUFS5, C19orf25, ZBTB17,
STRN, NUCB1, GEMIN7, QRSL1, RPL34, DSCR4, AARS2, GOLGA6A, GPI, GTF3C2, NPM1, YJU2B, BRD2, MRPL16, EIF4B, FARS2, SYT1, DDX6, NUP88, MRPS14, C9orf78, PSMG3, TAF1A, TIMM29, ATP6V1D,
RPL36AL, EXOSC3, PLEKHG3, TSEN34, RAD51D, H2AC20, SURF6, EIF3H, PSMD12, SOD2, MYADM, NUCLEOLIN, H2AC13, GFM1, NBPF3, TUBB8, FAM32A, LSM10, DDX19B, GET3, PSTK, MRPS6, ATRIP, USP37, EIF4G2,
UBALD1, TCOF1, CENPL, PHF12, SART1, DCTN4, NUP205, SUGP1, RHEB, PSME1, NCAPH, SNIP1, TWNK, HOXD13, HYPK, TNPO3, POLR3D, NSUN4, SKP2, NAA25, IFITM2, MRPL27, KRT18, SMG5, FIP1L1,
CCND1, PSMC4, KAT5, WDR33, VEZT, COPS2, RPL41, SETDB1, TSFM, WDR25, MRPL35, RPL28, GGTLC2, MRPS27, TPP2, GTF2H3, PRORP, PSMG2, RRP15, RARS2, LINC03124, NUP35, POLE3, TMED8, KIF20A,
TFIP11, SEM1, CDC40, OR7D4, MED1, EIF1, INTS15, PYM1, TIPIN, RPN2, UQCRC2, CHMP7, NUP62, RPS27, ISCA2, MED21, ATL2, LURAP1L, AKIRIN2, PSMD9, KIF14, ATP5F1C, PLA2G10, MRE11, DCLRE1B,
SNRNP40, DSCC1, CHMP1A, TERF1, YEATS2, HARS2, WWTR1, EXOSC1, MEPCE, KDM2A, TTC1, SRP9, ELL, PFN1, PTPN11, NOL7, TUBA1A, TBC1D3B, CFD, COX7C, CMPK1, PHAX, GTF2A1, RTEL1, WSCD2,
RNF4, GLE1, AGAP5, MRPL14, CFAP20, ATP5PO, CLSPN, U2SURP, PPP4R2, LRRC37A3, NOL8, METTL1, PPME1, PPY, SLC39A5, FGF10, MRPS23, RAB5C, GTF2H2, UBE2L3, MRPS5, EIF5B, GLRX5, MRPL49, ISG20L2,
MRPL55, PRRC2A, SDAD1, THAP12, VPS33A, MRPL45, MRPS34, BARD1, LCE1C, SIN3A, RNASEH2A, POGZ, PPP1R15B, TTI2, C19orf53, GET1, ALYREF, ITGAV, DDX1, NSMCE3, PDE4DIP, CCDC59, FOXK1, SUGT1, OR8D1,
E4F1, ABCF1, EFR3A, MSL1, GSDMA, PPAN-P2RY11, LMNA, NPAT, CCS, ACTB, CTU1, ICE2, CYB5R4, PSMD8, POLR1G, MED27, MRPS10, GOSR2, FAM86B1, POLR1F, MAT2A, MRPL3, ITGB7, PFDN5, DOCK7,
TICAM2, LIMS1, GTF3C1, MRPL28, NSMCE2, ATF4, NBPF11, BDP1, NOTCH2NLA, TSLIG1, JUN, IPO9, TIPRL, TAF10, OR4F4, GTF3C4, VPS41, AAAS, PSMC2, ARID3A, NDUFB4, RPL7L1, MRPS18A, STN1, THAP11,
OR6F1, AATF, LIN9, AIDA, ARPC3, CFDP1, TEDC1, NCKAP1, KANSL1, MRPL17, SUPT4H1, MRPL53, H2BC6, NELFE, YPEL5, NUDT4, NAF1, ATP5MF, EMC2, MRPS2, PPIAL4G, RNF14, NCAPD2, ZCCHC9, GTF3C5,
NUP54, NSL1, MRPS35, VPS51, DDX21, TMEM184A, YRDC, POP7, SEC16A, RSRC2, TIMM22, TTF2, ADAT3, RBAK-RBAKDN, DEK, OR2M3, CHTF18, MYO1H, USP8, DNM1L, ALG1L1P, CNOT9, SRF, INTS10, IFT70A,
NOPCHAP1, CD2BP2, DHX36, OGFR, NMT1, FOSL1, PNN, BAP1, RBM28, CENPS, MRPS22, CUL3, ZFP69B, WDR4, RPL13A, LSP1, VCL, MVD, HEATR3, STIL, ASB4, MRPS26, COX17, PPP1R11, CWF19L2,
NCAPG2, FNTA, SDHD, RPSA, TRMT6, ZNF382, TFRC, MRPL9, BTBD9, MTG2, FASN, HEMK2, MIPEP, RICTOR, ATG9A, ATP10B, ZNF317, H2AC6, ELAVL1, CIT, TMEM82, CBX1, E2F3, COG2, UFL1,
KANSL2, LENG8, HLA-C, CENPE, NFYB, CMKLR1, MRPL18, PARVA, FOXF1, MCRS1, PIK3R4, DHX16, SRP19, BTF3L4, PFDN1, CYC1, NOM1, KRTAP5-7, YTHDC1, RBM17, ARPC2, RHOQ, CADM4, RNF40, NOS1AP,
MRPS24, CEP192, DNTTIP2, DDX19A, 729574, ACTL7B, RBSN, CCAR1, H3-3A, MRPL13, BTF3, RPUSD4, TBCE, KLHL11, KLC2, H2BC3, NPEPPS, UBXN4, TFAM, RNF5, KATNB1, NOC2L, C12orf76, ATP6V0D1, SMUG1,
AURKAIP1, TMED2, WBP1L, C1QBP, MED29, DDX46, OR1D2, NDUFS1, MPPED2, CPOX, POLRMT, METTL17, ZNF442, RRP9, TNNT2, KPNA6, H2BC15, CNOT11, SMARCB1, POU5F1B, BCAS2, DPH1, FBXO5, NDUFA8, SKIC2,
MRPL12, GYS1, CHLSN, CYFIP1, DHX38, PPIAL4D, ZZZ3, CUL1, DENR, GTF2I, RBM42, SLX9, DDX5, HS3ST6, OR7A17, NOLC1, DLG1, ELP4, TRUB2, OR1J4, NDUFA11, HMGCR, COA6, HSP90AB1, ZC3H10,
MRPL54, RNF168, ING3, DDN, MYBBP1A, ZNF468, BCLAF1, TACC3, ANKS6, COPE, DPH2, MZT1, OR4S1, MPHOSPH6, DOLPP1, GRAMD1A, FOXF2, OR51E1, TGFB1I1, TRIT1, MRPS9, RPS10, CDK4, PRAMEF6, COX5B,
AGBL4, UBE2D3, DPY19L2, ZNG1C, ELOF1, KCNC3, PPA2, SLC31A1, RPS19BP1, ELOA3BP, H2AC14, FTSJ3, NDUFA6, INS, MRPL2, FKBP3, CNOT2, TRAF2, ACOT12, OPA1, MVK, CEP43, PC, NGDN, UQCRFS1,
SRRM4, DDX28, FOXD4L6, ACTR1B, FNBP4, CYS1, HOXB13, TEDC2, SPRING1, ST20, NAPG, SLC25A10, H3C13, TSLIG3B, TIMM23, COX15, SCAF1, PDCD7, EXOC3, OSTC, WDR46, LARP1, MRPL34, SRSF6, LRRC37B,
PSD4, TFAP4, NARS2, PPM1E, ZNG1E, MRPL50, UQCRB, OR4E2, RANBP2, SET, MKNK1, SRRM2, BCS1L, MARK2, GAR1, NAGLU, OR1E2, GOLGA8K, PARN, ZNF574, RAD52, PNISR, SERBP1, PRKRA, CORO7-PAM16,
EMC6, ACHE, ZNF728, UBE2J2, ZDHHC17, TNNT1, RPL29, TIPARP, LSM12, TUSC3, TADA2A, WDR24, USP10, TKT, COX5A, THOC6, PISD, PARS2, MYL6, RRP36, SLC35G6, REV3L, FLII, SCNM1, ZNF692,
ABT1, CCNB1, H2AC18, NDUFB6, PLEKHN1, ZNF763, PRAMEF17, YY1, MRPL48, DRAP1, SARNP, SDHAF2, STAT5A, ACACA, ACTR3, CCDC9, ELOC, KRTAP4-2, DDX27, MAPKAP1, TBP, POLE4, FDPS, OR10C1, EMC4,
TMEM170B, SNRPA, DCTN1, UQCRC1, RFC1, PHF23, NDUFAF7, DNMT1, ZNF202, EXOC1, GOLGA8R, MRPS18B, TEAD3, ZW10, PRUNE1, BRCA2, OLFML3, OR7A10, ECT2L, MRPL22, MRPS28, USE1, INO80B, NPB, HSPA8,
KIT, KRT10, SURF4, FCGR1BP, PABPN1L, PDCD6, BBLN, SUMO2, COQ5, OR10Z1, SSBP1, NPIPA5, MRPL32, CASC3, LCE1B, MRPL44, TEAD1, POLG, SP2, POLG2, PPP2R3C, PDGFRB, TADA3, CEP55, SEC61B,
TMEM127, NOL11, PPIA, COASY, KIFC2, HMGA1, AAMP, NUP153, MRPL47, NPIPB6, OSBP, DIDO1, VPS18, NSMCE4A, CCDC159, RIPK1, H2AC4, ZFC3H1, RGP1, POTEC, MRPS7, BRD8, UBAP2L, C3orf38, RPL35A,
CDC26, CSNK1A1, NUMBL, MRPL24, ANKRD52, ZNF253, ATP5MG, MST1, IYD, VPS72, LINC03040, PPP1CB, RANBP3, BCCIP, BAZ1B, GARIN5A, GTF2F1, ASF1B, TEPSIN, TNFAIP2, MON2, GLTPD2, OST4, VPS35, WARS2,
SEPHS1, GADD45GIP1, ZNF273, BUD13, H2BC7, VPS37A, TRPV3, ATXN7L3, GABPB1, CDRT15P3, IFNLR1, DPH6, ALG8, DHX35, ZBTB4, NFYC, ZNF629, ZNHIT1, SLC9B1, OR2T34, ORC4, PDCL, RGPD2, NDUFS2, LCN10,
ERVW-1, PPIL1, UFC1, SLC25A3, GTF3C3, ZNF407, COX6C, NKAPD1, CACNB3, EXOC5, CTBP2, CDK6, RAB7A, PDCD6IP, NDUFA2, SOX10, OR2T5, KCNA10, GPATCH1, XRCC2, OR2T4, MRPL46, RCC1L, CFLAR, RFFL,
WDR36, SLC16A5, TFB1M, NDUFS3, GOLT1B, ODR4, EPHA5, TMX2, SUCO, H2BC18, DEF8, MRPS31, ABCG1, BCAN, SMARCA5, UNC45A, RPUSD3, CCDC78, ERAL1, ERICH6B, HMGB1, TBC1D3F, MTRNR2L1
